CPC006 HT29 6H-akti-1/2-9.1
Homo sapiens, Enrichr library LINCS L1000 Chem Pert

Set type: genes differentially expressed after treatment with a drug or compound
Resource: https://clue.io/

Up-regulated or higher (61):
CLPX CLEC4A ZNF821 SMARCA4 MNAT1 LINC03124 TM9SF3 VAV3 CCDC144A DNMT3L H2BC8 ALDH7A1 DCAF11 TIMELESS PPFIBP1 CTSE CDC14B PRKAG2 CCND2 ADARB1 C5 CBFA2T2 MLEC GRIK1 ZNF493
NPHP4 PLS1 CA12 CDH3 CRISP1 JUN ADH5 KCNQ2 CXCL11 EPN2 GID8 COL4A3 TSKU FRMPD1 TMEM230 DUSP7 CBX4 CCNA2 ARHGAP28 NOTCH1 FERMT2 KCND3 KBTBD11 CAPN10 ABL1
ADCY3 RPA2 GJD2 CFAP45 TAX1BP1 ENTREP3 NAXD EPAS1 PGGT1B EDA OSER1

Down-regulated or lower (14):
- DPP6 (dipeptidyl peptidase like 6)
- DNAL4 (dynein axonemal light chain 4)
- SH3BP5 (SH3 domain binding protein 5)
- CCDC33 (coiled-coil domain containing 33)
- HLA-DRA (major histocompatibility complex, class II, DR alpha)
- DPT (dermatopontin)
- CCDC40 (coiled-coil domain 40 molecular ruler complex subunit)
- DCTN1 (dynactin subunit 1)
- FKBP4 (FKBP prolyl isomerase 4)
- EED (embryonic ectoderm development)
- HADHA (hydroxyacyl-CoA dehydrogenase trifunctional multienzyme complex subunit alpha)
- NR1H2 (nuclear receptor subfamily 1 group H member 2)
- F8 (coagulation factor VIII)
- ATRN (attractin)
